Organism: Homo sapiens
Source: Harmonizome dataset CMAP Signatures of Differentially Expressed Genes for Small Molecules
Set type: small molecule perturbation
Association: gene-small molecule associations by differential expression of gene following small molecule perturbation
Measurement: gene expression by microarray

Increased expression (98):
- RBM12B (RNA binding motif protein 12B)
- HIRA (histone cell cycle regulator)
- SMG7 (SMG7 nonsense mediated mRNA decay factor)
- RPL10L (ribosomal protein L10 like)
- SLC6A6 (solute carrier family 6 member 6)
- WAPL (WAPL cohesin release factor)
- DCAF1 (DDB1 and CUL4 associated factor 1)
- YIPF2 (Yip1 domain family member 2)
- ERC1 (ELKS/RAB6-interacting/CAST family member 1)
- ICAM5 (intercellular adhesion molecule 5)
- PCDHGA3 (protocadherin gamma subfamily A, 3)
- AFDN (afadin, adherens junction formation factor)
- BIRC3 (baculoviral IAP repeat containing 3)
- MID1 (midline 1)
- HHLA1 (HHLA1 neighbor of OC90)
- CYP3A5 (cytochrome P450 family 3 subfamily A member 5)
- ROM1 (retinal outer segment membrane protein 1)
- CNPY4 (canopy FGF signaling regulator 4)
- SEZ6L (seizure related 6 homolog like)
- PTGDR2 (prostaglandin D2 receptor 2)
- CHST8 (carbohydrate sulfotransferase 8)
- BAX (BCL2 associated X, apoptosis regulator)
- OSBPL7 (oxysterol binding protein like 7)
- CILK1 (ciliogenesis associated kinase 1)
- CFAP45 (cilia and flagella associated protein 45)
- TAPT1 (transmembrane anterior posterior transformation 1)
- KIF1C (kinesin family member 1C)
- NAP1L2 (nucleosome assembly protein 1 like 2)
- MECOM (MDS1 and EVI1 complex locus)
- ADORA1 (adenosine A1 receptor)
- GOLGA2P5 (GOLGA2 pseudogene 5)
- PLCH1 (phospholipase C eta 1)
- SPINK1 (serine peptidase inhibitor Kazal type 1)
- NAG18
- TNKS (tankyrase)
- HSF1 (heat shock transcription factor 1)
- PADI1 (peptidyl arginine deiminase 1)
- IL22 (interleukin 22)
- SLC17A7 (solute carrier family 17 member 7)
- SRRT (serrate, RNA effector molecule)
- CGA (glycoprotein hormones, alpha polypeptide)
- IDS (iduronate 2-sulfatase)
- A4GALT (alpha 1,4-galactosyltransferase (P1PK blood group))
- RASAL2 (RAS protein activator like 2)
- TRMT9B (tRNA methyltransferase 9B (putative))
- PLAAT3 (phospholipase A and acyltransferase 3)
- DOCK6 (dedicator of cytokinesis 6)
- AP1S1 (adaptor related protein complex 1 subunit sigma 1)
- ESRRG (estrogen related receptor gamma)
- SYNE1 (spectrin repeat containing nuclear envelope protein 1)
- CCL27 (C-C motif chemokine ligand 27)
- CCDC57 (coiled-coil domain containing 57)
- GRIN1 (glutamate ionotropic receptor NMDA type subunit 1)
- NUP88 (nucleoporin 88)
- SH3BGR (SH3 domain binding glutamate rich protein)
- NPPA (natriuretic peptide A)
- CPT1A (carnitine palmitoyltransferase 1A)
- KMT2A (lysine methyltransferase 2A)
- PPIL2 (peptidylprolyl isomerase like 2)
- BCO1 (beta-carotene oxygenase 1)
- ATP13A2 (ATPase cation transporting 13A2)
- PEX26 (peroxisomal biogenesis factor 26)
- POU6F2 (POU class 6 homeobox 2)
- PLA2G2E (phospholipase A2 group IIE)
- OCM2 (oncomodulin 2)
- CDK10 (cyclin dependent kinase 10)
- FUT1 (fucosyltransferase 1 (H blood group))
- FER1L4 (fer-1 like family member 4 (pseudogene))
- PHAF1 (phagophore assembly factor 1)
- TSC22D2 (TSC22 domain family member 2)
- SPHK1 (sphingosine kinase 1)
- PLD3 (phospholipase D family member 3)
- STAB2 (stabilin 2)
- MST1L (macrophage stimulating 1 like (pseudogene))
- APBB2 (amyloid beta precursor protein binding family B member 2)
- REG1B (regenerating family member 1 beta)
- TAS2R14 (taste 2 receptor member 14)
- ST7L (suppression of tumorigenicity 7 like)
- SORBS3 (sorbin and SH3 domain containing 3)
- AGRN (agrin)
- CLDN3 (claudin 3)
- SEMA4F (ssemaphorin 4F)
- APOE (apolipoprotein E)
- FBXO40 (F-box protein 40)
- ABCA1 (ATP binding cassette subfamily A member 1)
- TACR2 (tachykinin receptor 2)
- NELL2 (neural EGFL like 2)
- BTRC (beta-transducin repeat containing E3 ubiquitin protein ligase)
- MTUS1 (microtubule associated scaffold protein 1)
- PCNX2 (pecanex 2)
- KIAA0319L (KIAA0319 like)
- PRDM12 (PR/SET domain 12)
- VPS13B (vacuolar protein sorting 13 homolog B)
- ZNF280B (zinc finger protein 280B)
- ULBP2 (UL16 binding protein 2)
- SOSTDC1 (sclerostin domain containing 1)
- PBXIP1 (PBX homeobox interacting protein 1)
- MRPL41 (mitochondrial ribosomal protein L41)

Decreased expression (98):
ADGRE1, AGT, ANKH, AOAH, APOBEC2, APOL6, BATF3, BCAS3, BGLAP, C1QTNF3, C22orf46P, CATSPERZ, CD1C, CDK20, CDR2L, CES3, CGREF1, CHAC1, CHM, CHRNA5, CHRNB2, CISH, CNTN1, COLQ, CPA4,
CTH, CTSV, DNMBP, ERN2, FAM131A, FAM86B1, FOSL1, FOXRED2, FSTL3, GABRA4, GLCE, GNG3, GNG4, GPRIN2, GSDME, GSTA4, H1-5, H3C8, H4C4, HYAL3, ID3, IPO8, ITPKC, LAMB3, LAX1,
LTBP3, MOCOS, MUL1, NABP1, NT5M, P2RX7, P2RY1, PDZD7, PPP1R3C, PPT2, PRAMEF11, PRKAR2B, PSAT1, PTCD1, PYCR3, RAB33A, RIN2, RNF122, RUSC2, S1PR4, SEC22A, SERPINE2, SLC1A3, SLC25A23, SLC27A5,
SLC3A1, SLC3A2, SLC4A2, SLC66A1, SLC7A11, SMUG1, SNX29P2, SOX12, SPAG1, STRN, SYCP2, SYNJ2BP, TAB1, TNFRSF10D, TNNT1, TRAF1, TSPYL2, TUBB2A, USP19, VCPIP1, VN1R1, ZNF177, ZNF76

Set: sirolimus-6180
